Organism: Homo sapiens
Source: Enrichr library LINCS L1000 Chem Pert
Set type: genes differentially expressed after treatment with a drug or compound
Resource: https://clue.io/

Up-regulated or higher (121):
- ABCC3 (ATP binding cassette subfamily C member 3)
- ABLIM1 (actin binding LIM protein 1)
- AHNAK (AHNAK nucleoprotein)
- AHNAK2 (AHNAK nucleoprotein 2)
- ANKRD36B (ankyrin repeat domain 36B)
- ANXA4 (annexin A4)
- ASAH1 (N-acylsphingosine amidohydrolase 1)
- ATF4 (activating transcription factor 4)
- ATRX (ATRX chromatin remodeler)
- AVPI1 (arginine vasopressin induced 1)
- BEX4 (brain expressed X-linked 4)
- BTBD3 (BTB domain containing 3)
- C1RL (complement C1r subcomponent like)
- CAMLG (calcium modulating ligand)
- CAPN3 (calpain 3)
- CAST (calpastatin)
- CBLB (Cbl proto-oncogene B)
- CCNB1IP1 (cyclin B1 interacting protein 1)
- CD55 (CD55 molecule (Cromer blood group))
- CEBPB (CCAAT enhancer binding protein beta)
- CPQ (carboxypeptidase Q)
- CSNK2A2 (casein kinase 2 alpha 2)
- CTSK (cathepsin K)
- DDIT3 (DNA damage inducible transcript 3)
- DGLUCY (D-glutamate cyclase)
- DNAJB2 (DnaJ heat shock protein family (Hsp40) member B2)
- DPP4 (dipeptidyl peptidase 4)
- EFNA1 (ephrin A1)
- EIF4B (eukaryotic translation initiation factor 4B)
- EPAS1 (endothelial PAS domain protein 1)
- ERBB3 (erb-b2 receptor tyrosine kinase 3)
- FAM8A1 (family with sequence similarity 8 member A1)
- FOLR1 (folate receptor alpha)
- FOXO4 (forkhead box O4)
- GLS (glutaminase)
- GOLGA8A (golgin A8 family member A)
- GPNMB (glycoprotein nmb)
- GSDMB (gasdermin B)
- GSN (gelsolin)
- GSTT1 (glutathione S-transferase theta 1)
- H2AC6 (H2A clustered histone 6)
- HBP1 (HMG-box transcription factor 1)
- HEBP1 (heme binding protein 1)
- HERC6 (HECT and RLD domain containing E3 ubiquitin protein ligase family member 6)
- HLA-DMA (major histocompatibility complex, class II, DM alpha)
- HLA-DPA1 (major histocompatibility complex, class II, DP alpha 1)
- HLA-E (major histocompatibility complex, class I, E)
- IDS (iduronate 2-sulfatase)
- IGBP1 (immunoglobulin binding protein 1)
- IGF2R (insulin like growth factor 2 receptor)
- IKZF1 (IKAROS family zinc finger 1)
- IMPDH2 (inosine monophosphate dehydrogenase 2)
- IRS2 (insulin receptor substrate 2)
- ISG20 (interferon stimulated exonuclease gene 20)
- ITGA3 (integrin subunit alpha 3)
- KLHL21 (kelch like family member 21)
- LETMD1 (LETM1 domain containing 1)
- LGALS3 (galectin 3)
- LGALS3BP (galectin 3 binding protein)
- LOC100272216
- LOX (lysyl oxidase)
- LTA4H (leukotriene A4 hydrolase)
- MAFF (MAF bZIP transcription factor F)
- MAP2K5 (mitogen-activated protein kinase kinase 5)
- MARCHF6 (membrane associated ring-CH-type finger 6)
- MET (MET proto-oncogene, receptor tyrosine kinase)
- MINDY1 (MINDY lysine 48 deubiquitinase 1)
- MTMR11 (myotubularin related protein 11)
- MVP (major vault protein)
- MXI1 (MAX interactor 1, dimerization protein)
- MZF1 (myeloid zinc finger 1)
- NEAT1 (nuclear paraspeckle assembly transcript 1)
- NOL3 (nucleolar protein 3)
- NOP53 (NOP53 ribosome biogenesis factor)
- NPC1 (NPC intracellular cholesterol transporter 1)
- NPIPA1 (nuclear pore complex interacting protein family member A1)
- NR4A2 (nuclear receptor subfamily 4 group A member 2)
- NRN1 (neuritin 1)
- NT5E (5'-nucleotidase ecto)
- NUPR1 (nuclear protein 1, transcriptional regulator)
- OGT (O-linked N-acetylglucosamine (GlcNAc) transferase)
- OPTN (optineurin)
- ORAI3 (ORAI calcium release-activated calcium modulator 3)
- PAM (peptidylglycine alpha-amidating monooxygenase)
- PARVA (parvin alpha)
- PBXIP1 (PBX homeobox interacting protein 1)
- PDE4DIP (phosphodiesterase 4D interacting protein)
- PKD1P1 (polycystin 1, transient receptor potential channel interacting pseudogene 1)
- PLCB4 (phospholipase C beta 4)
- PRUNE2 (prune homolog 2 with BCH domain)
- QARS
- RHOV (ras homolog family member V)
- RPL22 (ribosomal protein L22)
- RPL28 (ribosomal protein L28)
- RPL31 (ribosomal protein L31)
- RPL36 (ribosomal protein L36)
- SAT1 (spermidine/spermine N1-acetyltransferase 1)
- SERPINB6 (serpin family B member 6)
- SERPINF1 (serpin family F member 1)
- SLC25A6 (solute carrier family 25 member 6)
- SNCA (synuclein alpha)
- SNHG32 (small nucleolar RNA host gene 32)
- SOD2 (superoxide dismutase 2)
- SPATA20 (spermatogenesis associated 20)
- SQSTM1 (sequestosome 1)
- STX1A (syntaxin 1A)
- SULF1 (sulfatase 1)
- TAF1D (TATA-box binding protein associated factor, RNA polymerase I subunit D)
- TFAP2A (transcription factor AP-2 alpha)
- TGFBI (transforming growth factor beta induced)
- TIMP3 (TIMP metallopeptidase inhibitor 3)
- TPCN1 (two pore segment channel 1)
- TPP1 (tripeptidyl peptidase 1)
- TRIM2 (tripartite motif containing 2)
- TSC22D3 (TSC22 domain family member 3)
- TXNIP (thioredoxin interacting protein)
- VPS13C (vacuolar protein sorting 13 homolog C)
- VPS51 (VPS51 subunit of GARP complex)
- WDR13 (WD repeat domain 13)
- WDR45 (WD repeat domain 45)
- ZNF277 (zinc finger protein 277)

Down-regulated or lower (167):
BIRC5, TFDP1, PCLAF, POLE2, RMI1, ITGAE, HELLS, PRR15L, LIG1, SNRPG, TRIP13, LMNB1, SNRNP25, PCNA, HAT1, DEPDC1, TBC1D9, AURKB, RPA3, MCM5, SRSF7, MYB, NCAPG2, ASF1A, CDC25A,
SMC4, CDK1, DLGAP5, YKT6, SPC25, PRKAR2B, KIF14, GCLM, MARCKS, HLTF, CCND3, GMNN, GSTM3, AK4, E2F8, SKP2, RAD51C, FOXM1, LPL, RBX1, STMN1, RFC5, HMGB2, MELK, MCM6,
RFC3, NCAPG, IDI1, TK1, HSPA14, SPARCL1, TACC1, MLLT11, CKS1B, RBP1, DSE, TMPO, H2AX, POLR3K, S100A8, ASF1B, SNRPB, CCNE2, TIMELESS, FABP5, RGS2, CDC6, HSPA1A, NLRP2, IGFBP2,
DBF4, FBXO5, GTSE1, ASPM, DEFB1, FEN1, GINS1, CEP55, RACGAP1, TPX2, LBR, NANOG, DSCC1, UBE2C, RRM2, VRK1, KIF23, KIF18B, PODXL, CSTA, CENPU, GINS4, CKS2, CCNF, MCAM,
KIF11, RAD54B, RBBP8, ESPL1, TIPIN, SIVA1, ZWINT, BUB1B, TFRC, GINS2, CDC42, TTK, MKI67, ANP32E, KRT5, KIF20A, BRCA1, CENPF, TOP2A, TACSTD2, CDKN3, HMMR, NEIL3, SEPHS1, NUSAP1,
SRSF3, RFC4, PBK, DHRS2, MSMO1, SRGN, BUB1, MAD2L1, EXOSC9, CD24, EXO1, TUBG1, SFN, MTF2, TMSB15A, WT1, EFHD1, MCM10, MCM4, CASP2, NEK2, SELENOT, KRT14, USP1, MYBL2,
DTL, ECT2, AURKA, EIF4E, CDC7, ATAD2, CENPA, CCNA2, SCGB1D2, SUV39H1, SHCBP1, GAL, MCM2, KIF4A, FGFR3, OIP5, TYMS

Gene list: LJP006 A375 24H-GSK-2126458-0.12
